# pimozide-6780

Organism: Homo sapiens
Source: Harmonizome dataset CMAP Signatures of Differentially Expressed Genes for Small Molecules
Set type: small molecule perturbation
Association: gene-small molecule associations by differential expression of gene following small molecule perturbation
Measurement: gene expression by microarray

Increased expression (99):
IFIT2, PLEKHM2, GEM, TRIB3, IRS2, IFIT1, SERPINA3, TXNIP, CCL22, SLC7A11, FOS, DUSP1, HMOX1, H2BC11, GADD45A, LARP6, LTB, TNFAIP3, DDIT3, MMP19, BLZF1, NEAT1, EFNA1, ZMIZ2, DDIT4,
IKBKE, ZFYVE9, HERPUD1, KLF6, UBOX5, JUN, ISG20, MAFF, IFNB1, AHNAK, HCAR3, EGR3, NFIL3, NUPR1, SLC1A4, SRCAP, ATF3, PPP2R5B, LILRB3, H2BC17, NR4A1, SRPRA, DUSP10, VASH2, AKAP8L,
PMAIP1, BHLHE40, TRIM2, CCL5, IFIT3, HBEGF, WDR19, CHAC1, LPIN1, DNAJB9, IER2, DDX60, SLCO3A1, CLBA1, INHBE, TLR2, ICAM1, LIF, KLF10, PLA2G3, C1orf54, RAD51, TIMP3, PHLDA1, HMGCS1,
DUSP4, BMP1, CACFD1, RND1, EGR1, HERC5, RCAN1, OASL, PPP1R15A, KLHL24, SSPN, RASSF1, GUCY1A2, SPATA1, SQLE, CLCN6, RIGI, ETV5, ZFP36, MAP1B, ZNF165, MBNL2, IRF1, VEGFA

Decreased expression (96):
- MAGEF1 (MAGE family member F1)
- URM1 (ubiquitin related modifier 1)
- PIP5K1C (phosphatidylinositol-4-phosphate 5-kinase type 1 gamma)
- ATG16L1 (autophagy related 16 like 1)
- CRYBB2P1 (crystallin beta B2 pseudogene 1)
- VGF (VGF nerve growth factor inducible)
- MATK (megakaryocyte-associated tyrosine kinase)
- SECTM1 (secreted and transmembrane 1)
- B9D2 (B9 domain containing 2)
- SLC6A14 (solute carrier family 6 member 14)
- GPR27 (G protein-coupled receptor 27)
- EDEM2 (ER degradation enhancing alpha-mannosidase like protein 2)
- TRMT2A (tRNA methyltransferase 2A)
- ZNF573 (zinc finger protein 573)
- HDAC4 (histone deacetylase 4)
- MCC (MCC regulator of Wnt signaling pathway)
- LRP5 (LDL receptor related protein 5)
- FAAP24 (FA core complex associated protein 24)
- CBL (Cbl proto-oncogene)
- GSTCD (glutathione S-transferase C-terminal domain containing)
- SMR3A (submaxillary gland androgen regulated protein 3A)
- SDC3 (syndecan 3)
- PLEKHA6 (pleckstrin homology domain containing A6)
- CGREF1 (cell growth regulator with EF-hand domain 1)
- PLA2G12A (phospholipase A2 group XIIA)
- RPL23AP7 (ribosomal protein L23a pseudogene 7)
- C1orf159 (chromosome 1 open reading frame 159)
- HEATR3 (HEAT repeat containing 3)
- HIRA (histone cell cycle regulator)
- NAA50 (N-alpha-acetyltransferase 50, NatE catalytic subunit)
- PCDH12 (protocadherin 12)
- TRAIP (TRAF interacting protein)
- SOX3 (SRY-box transcription factor 3)
- ZNF253 (zinc finger protein 253)
- SIX1 (SIX homeobox 1)
- CAPG (capping actin protein, gelsolin like)
- RAC3 (Rac family small GTPase 3)
- TCHH (trichohyalin)
- MGC12488
- BAG4 (BAG cochaperone 4)
- RNPEPL1 (arginyl aminopeptidase like 1)
- CLSPN (claspin)
- NPIPB15 (nuclear pore complex interacting protein family member B15)
- ZNF83 (zinc finger protein 83)
- GAMT (guanidinoacetate N-methyltransferase)
- ANXA2P3 (annexin A2 pseudogene 3)
- RPAP1 (RNA polymerase II associated protein 1)
- MBTPS2 (membrane bound transcription factor peptidase, site 2)
- SLIT2 (slit guidance ligand 2)
- GATA4 (GATA binding protein 4)
- HOXC8 (homeobox C8)
- NDRG1 (N-myc downstream regulated 1)
- RAD54L2 (RAD54 like 2)
- TOM1 (target of myb1 membrane trafficking protein)
- GIT1 (GIT ArfGAP 1)
- EXD3 (exonuclease 3'-5' domain containing 3)
- SLC26A2 (solute carrier family 26 member 2)
- KDM8 (lysine demethylase 8 (putative))
- ZNF205 (zinc finger protein 205)
- MEFV (MEFV innate immunity regulator, pyrin)
- CTSK (cathepsin K)
- TUBA3C (tubulin alpha 3c)
- USB1 (U6 snRNA biogenesis phosphodiesterase 1)
- PKIG (cAMP-dependent protein kinase inhibitor gamma)
- SCAI (suppressor of cancer cell invasion)
- CCDC69 (coiled-coil domain containing 69)
- SUV39H2 (SUV39H2 histone lysine methyltransferase)
- MBIP (MAP3K12 binding inhibitory protein 1)
- HLA-J (major histocompatibility complex, class I, J (pseudogene))
- BRINP3 (BMP/retinoic acid inducible neural specific 3)
- NT5E (5'-nucleotidase ecto)
- CTSV (cathepsin V)
- VEZT (vezatin, adherens junctions transmembrane protein)
- ZNF767P (zinc finger family member 767, pseudogene)
- SMPDL3B (sphingomyelin phosphodiesterase acid like 3B)
- PRRG4 (proline rich and Gla domain 4)
- CLCN2 (chloride voltage-gated channel 2)
- CCDC134 (coiled-coil domain containing 134)
- AHCTF1 (AT-hook containing transcription factor 1)
- B3GNT3 (UDP-GlcNAc:betaGal beta-1,3-N-acetylglucosaminyltransferase 3)
- CEBPA (CCAAT enhancer binding protein alpha)
- ZNF675 (zinc finger protein 675)
- CILK1 (ciliogenesis associated kinase 1)
- HLA-DRB1 (major histocompatibility complex, class II, DR beta 1)
- FXN (frataxin)
- TTBK2 (tau tubulin kinase 2)
- C19orf73 (chromosome 19 open reading frame 73)
- POMT2 (protein O-mannosyltransferase 2)
- RPH3AL (rabphilin 3A like (without C2 domains))
- PADI1 (peptidyl arginine deiminase 1)
- PTPN13 (protein tyrosine phosphatase non-receptor type 13)
- BGLAP (bone gamma-carboxyglutamate protein)
- TRIM5 (tripartite motif containing 5)
- PLXNA3 (plexin A3)
- CTSF (cathepsin F)
- URB2 (URB2 ribosome biogenesis homolog)
